Set: CPC013 PC3 24H-BRD-K41925105-10.0
Species: Homo sapiens
Database: Enrichr library LINCS L1000 Chem Pert
Set type: genes differentially expressed after treatment with a drug or compound
Resource: https://clue.io/

Up-regulated or higher (56):
- AKAP9 (A-kinase anchoring protein 9)
- APOE (apolipoprotein E)
- CRYGB (crystallin gamma B)
- AK2 (adenylate kinase 2)
- DCTD (dCMP deaminase)
- TMEM258 (transmembrane protein 258)
- ZWINT (ZW10 interacting kinetochore protein)
- MTMR7 (myotubularin related protein 7)
- UBE2C (ubiquitin conjugating enzyme E2 C)
- DDX28 (DEAD-box helicase 28)
- CRYGC (crystallin gamma C)
- HOMER2 (homer scaffold protein 2)
- ZC3H7B (zinc finger CCCH-type containing 7B)
- EPOR (erythropoietin receptor)
- ESR1 (estrogen receptor 1)
- TCP10L3 (t-complex 10 like 3 (pseudogene))
- ATP1A1 (ATPase Na+/K+ transporting subunit alpha 1)
- AKAP8L (A-kinase anchoring protein 8 like)
- ZXDB (zinc finger X-linked duplicated B)
- KLHL21 (kelch like family member 21)
- HEMK1 (HemK methyltransferase 1, mitochondrial release factors N(5)-glutamine)
- EN1 (engrailed homeobox 1)
- ALDOB (aldolase, fructose-bisphosphate B)
- AQP1 (aquaporin 1 (Colton blood group))
- ARHGAP35 (Rho GTPase activating protein 35)
- PPP2R5D (protein phosphatase 2 regulatory subunit B'delta)
- BSPRY (B-box and SPRY domain containing)
- IGHM (immunoglobulin heavy constant mu)
- NABP1 (nucleic acid binding protein 1)
- ADRA1A (adrenoceptor alpha 1A)
- ARHGEF6 (Rac/Cdc42 guanine nucleotide exchange factor 6)
- CLN5 (CLN5 lysosomal BMP synthase)
- FNBP1 (formin binding protein 1)
- ZNF586 (zinc finger protein 586)
- BTBD7 (BTB domain containing 7)
- CLDN7 (claudin 7)
- GLP2R (glucagon like peptide 2 receptor)
- H4C4 (H4 clustered histone 4)
- ATXN10 (ataxin 10)
- CYP2R1 (cytochrome P450 family 2 subfamily R member 1)
- ABR (ABR activator of RhoGEF and GTPase)
- FOXC2 (forkhead box C2)
- SIRT3 (sirtuin 3)
- AP2S1 (adaptor related protein complex 2 subunit sigma 1)
- ARL6IP1 (ARL6 interacting reticulophagy regulator 1)
- CREBBP (CREB binding lysine acetyltransferase)
- GABRB3 (gamma-aminobutyric acid type A receptor subunit beta3)
- MAPRE3 (microtubule associated protein RP/EB family member 3)
- EMC7 (ER membrane protein complex subunit 7)
- DGCR11 (DiGeorge syndrome critical region gene 11)
- CD93 (CD93 molecule)
- DNAH9 (dynein axonemal heavy chain 9)
- EHD1 (EH domain containing 1)
- EZH2 (enhancer of zeste 2 polycomb repressive complex 2 subunit)
- GYPA (glycophorin A (MNS blood group))
- ARHGAP33 (Rho GTPase activating protein 33)

Down-regulated or lower (16):
- SYNRG (synergin gamma)
- CHN2 (chimerin 2)
- CTSE (cathepsin E)
- DBP (D-box binding PAR bZIP transcription factor)
- BMP15 (bone morphogenetic protein 15)
- KIAA0509
- ADK (adenosine kinase)
- FOXG1 (forkhead box G1)
- PLEKHH3 (pleckstrin homology, MyTH4 and FERM domain containing H3)
- COPS7B (COP9 signalosome subunit 7B)
- MAGOHB (mago homolog B, exon junction complex subunit)
- BRD4 (bromodomain containing 4)
- COPS8 (COP9 signalosome subunit 8)
- CSTF1 (cleavage stimulation factor subunit 1)
- DR1 (down-regulator of transcription 1)
- CTTN (cortactin)
